Organism: Homo sapiens
Source: Harmonizome dataset DeepCoverMOA Drug Mechanisms of Action
Set type: drug perturbation
Association: gene-small molecule associations by differential expression of gene following small molecule perturbation
Measurement: protein expression by mass spectrometry

High expression (100):
ABHD2 PRELID3B CYP24A1 PRELID1 PTTG1IP APOB CREB3L2 NRIP1 ELOVL6 FGA LMOD1 CHAC1 RAD52 DHRS3 IGSF8 ZG16B GDF15 FGB FN1 NRP1 LTBP3 TSPAN3 TMEM135 MCL1 CD63
TSPOAP1 SLC35A5 TNFRSF10B TINAGL1 IGFBP6 VASN PAH PYGM CMTM4 DNAJB9 NAPEPLD TMEM41B COQ5 SREBF1 GPR161 RNF146 TMEM101 NIBAN1 FTH1 VWA5B2 MPV17L2 SLFN5 ARHGEF6 PJA1 SEC24D
ZBTB45 CBFA2T2 UPP1 LTBR SEC11C AGPAT4 MRAS CTSL ABCD4 CLSTN3 COL7A1 COQ4 ALDH1L1 RFNG FAAP24 ATP2A1 TNFRSF10D HMGCR TMEM231 OBSL1 CYP51A1 ANTXR2 MMP15 PRNP SMAD3
ZBED6 PSAP IFNGR1 NDFIP1 TMEM242 ABTB2 TCEA2 KALRN FHIT SENP7 ZNF777 PLSCR3 HSPA13 ADGRG6 ECHDC3 SIPA1L2 GJC1 CDC42EP1 IL27RA ABCA2 SLC26A11 ERAP1 OSBPL2 ATG2A ADGRG1

Low expression (100):
SLC29A2, PLIN2, AMACR, RNF145, DMTN, NUDT8, SLC4A11, SYBU, LYRM1, FOSL2, HLA-E, CRYBG2, NSUN3, UBE2W, CLN3, SLC6A6, SORT1, BCAM, TMEM39B, JPT1, RBX1, KCTD6, PPTC7, FAM135A, AXIN2,
ZNF317, IFNAR1, GALNT5, ZRANB1, NDUFA6, NAAA, RND3, ARL16, NME6, COX7A2L, RHOA, TIMM10B, PLSCR1, PPT1, NGFR, ACAD10, ZDHHC12, UBE2S, PSMB9, SDHAF3, SLC12A8, GON7, MT-CO2, RASSF7, TTYH3,
IFI30, TGOLN2, FAM177A1, MTRF1L, MTFMT, PRDM2, NUCB1, RSAD1, CKS2, HSP90AB3P, SORL1, MALSU1, PEX26, PCLAF, NFYB, FAM89A, MRPL42, DXO, ASAH1, TMEM222, FASTKD3, FUNDC2, HDHD3, MRPL41, MCUR1,
TNIP2, VAMP3, ARSK, BET1L, ALKBH1, CCDC170, ZNF616, COXFA4, PLK1, MPC2, TMUB1, PTMA, DUSP6, DMAC2L, MLYCD, MRM2, CYB5D2, SCD5, MRPS14, ACD, TOMM5, SLC6A8, ADAM21, LRRC58, AADAT

Set: Zosuquidar
Link: https://pubchem.ncbi.nlm.nih.gov/compound/3036703
